BRD-K86456986_5,7-difluoro-6-methoxy-2,3,4,9-tetrahydro-1H-pyrido[3,4-b]indol-1-one KLK-46_PC3_6.0_h_10.0_um
Homo sapiens, Harmonizome dataset LINCS L1000 CMAP Signatures of Differentially Expressed Genes for Small Molecules

Set type: small molecule perturbation
Association: gene-small molecule associations by differential expression of gene following small molecule perturbation
Measurement: gene expression by L1000 assay

Increased expression (26):
- IGHD (immunoglobulin heavy constant delta)
- CCNG2 (cyclin G2)
- TBL1X (transducin beta like 1 X-linked)
- TXNIP (thioredoxin interacting protein)
- KRT23 (keratin 23)
- IFI6 (interferon alpha inducible protein 6)
- 1060P11.3
- KRT14 (keratin 14)
- IGKV4-1 (immunoglobulin kappa variable 4-1)
- ZBTB20 (zinc finger and BTB domain containing 20)
- LDOC1 (LDOC1 regulator of NFKB signaling)
- TRPS1 (transcriptional repressor GATA binding 1)
- TFAP2A (transcription factor AP-2 alpha)
- SCUBE2 (signal peptide, CUB domain and EGF like domain containing 2)
- IGKV1-5 (immunoglobulin kappa variable 1-5)
- ESR1 (estrogen receptor 1)
- IGKV3-20 (immunoglobulin kappa variable 3-20)
- RBP4 (retinol binding protein 4)
- XYLT1 (xylosyltransferase 1)
- VCAM1 (vascular cell adhesion molecule 1)
- IGHM (immunoglobulin heavy constant mu)
- NOTCH2NLA (notch 2 N-terminal like A)
- ENPP1 (ectonucleotide pyrophosphatase/phosphodiesterase 1)
- GMPR (guanosine monophosphate reductase)
- TTC39A (tetratricopeptide repeat domain 39A)
- STC2 (stanniocalcin 2)

Decreased expression (24):
- ADI1 (acireductone dioxygenase 1)
- APLP2 (amyloid beta precursor like protein 2)
- AQP3 (aquaporin 3 (Gill blood group))
- ARF4 (ARF GTPase 4)
- CALB1 (calbindin 1)
- CANX (calnexin)
- CLTC (clathrin heavy chain)
- CTSH (cathepsin H)
- CXCL8 (C-X-C motif chemokine ligand 8)
- DST (dystonin)
- ENPP2 (ectonucleotide pyrophosphatase/phosphodiesterase 2)
- FASTKD5 (FASTK mitochondrial RNA regulator 5)
- GPRC5A (G protein-coupled receptor class C group 5 member A)
- HSP90B1 (heat shock protein 90 beta family member 1)
- IPO5 (importin 5)
- MSH6 (mutS homolog 6)
- PGK1 (phosphoglycerate kinase 1)
- PSPH (phosphoserine phosphatase)
- S100A7 (S100 calcium binding protein A7)
- SFRP1 (secreted frizzled related protein 1)
- TCN1 (transcobalamin 1)
- TFRC (transferrin receptor)
- TMEM47 (transmembrane protein 47)
- UBE2A (ubiquitin conjugating enzyme E2 A)
